Organism: Homo sapiens
Source: Enrichr library LINCS L1000 Chem Pert Consensus Sigs
Set type: genes differentially expressed after treatment with a drug or compound
Resource: https://maayanlab.cloud/sigcom-lincs/#/Download

Up-regulated or higher (249):
EMP2, F2R, PLPP3, ST6GALNAC2, PLK1, GAL, SRGN, HACD3, PTPRZ1, PRDX1, CXCL5, CHI3L1, GC, CHD7, CFH, MFAP3L, GATM, PLAC8, CRYAB, ZHX2, CXCL8, SLC39A6, GAP43, MDFIC, KRT20,
AKR1B10, SEMA5A, TFF1, MMD, SERPINE2, SYT1, ID1, TPD52, TMEM176B, TOX3, UGCG, GPRC5B, DLD, NQO1, UBE2M, KRT23, GPRC5A, ENO2, GRAMD1C, GJA1, ADD3, RAB11FIP1, TSPAN13, TMEM45A, SCG3,
JADE1, GMDS, ALDH3A1, C1R, HSPA2, SYBU, COL9A3, DLGAP5, C1S, PDE4B, MCUR1, TFPI, PBK, CXCL14, RCAN1, CAV2, MMP3, RNF128, DHRS3, PTX3, IGFBP4, KIF5C, AGT, MT1X, HSDL2,
TPM4, ADAM12, LAMP5, ARL6IP1, SDC2, PSD3, KCNJ16, SPC25, APOC2, SCGB2A2, EIF4G1, BLM, CYB5A, BEX1, RHOB, GRIA2, SLC39A8, CHMP2A, CLU, ANXA10, CXCL6, EIF5A, GPX3, HIP1, ANP32E,
FNBP1L, IGFBP1, DHRS2, TFF3, PLIN2, PRKAR2B, RHOBTB3, SERPINA3, CENPX, DCXR, PAFAH1B3, PMP2, EEF1A2, TBL1XR1, PDZD8, MRPS16, CDH2, TCN1, CA12, TUBB2B, CYP3A5, CDC42, ING3, SERPINB1, RBBP4,
HMGCS2, PCCB, TTYH1, COL1A1, PDGFRA, FTO, TM4SF1, WNT5A, NRXN1, ALOX5AP, AKAP12, ITIH2, NOVA1, ID4, DNM1, PPP1R3C, SLC38A1, OLFM1, UBR5, COBL, HTATIP2, GLUL, PTBP3, PLP1, TNFRSF11B,
PTCH1, NNMT, GALNT1, NTS, P4HB, ALCAM, GPX2, HSD17B11, PJA2, TMT1A, S100P, ELANE, RND3, HILPDA, EZR, SYNE2, CXCL1, FABP7, STMN2, SCRG1, LEPR, HMOX1, GLDC, COL1A2, NR3C1,
DEFB1, GPM6A, PRDX2, CORO1C, TIMP4, NDC1, CYBA, CHPT1, LGALS4, NTRK2, CA2, RUNX1, CSRP2, BIRC5, SULT1C2, CXCL12, CD59, PLOD2, LYZ, GALNT10, METRN, TF, CFD, LPL, MFAP2,
PBX3, ZNF395, SKAP2, TAX1BP1, LRP4, SNAP25, PDZK1, MGLL, PHLPP1, BST2, ASCL1, PRKD3, IGFBP5, ADM, BMP4, S100B, ABCG2, STC2, DNMT3B, C3, GCLM, ASPH, CHST15, RAPGEF2, MAP3K5,
PNMA2, PPARG, CDC25B, CDC20, CNOT4, PIP, MYBL2, SLC12A2, FCGBP, PEBP1, HHEX, PDK4, TMEM14A, SEL1L3, SPARCL1, GPM6B, BTK, ID3, KIF20A, GLIPR1, HP, HAL, APBB2, ADH5

Down-regulated or lower (241):
ACP5, ACYP2, ADO, ANKRD11, ANPEP, ANXA3, ANXA4, ARHGAP22, ARMCX1, ASPN, ATF3, BEX4, BRD4, BTBD3, BTG2, CASP10, CASQ2, CCNB2, CCND2, CCR2, CD1E, CD38, CD4, CD46, CD7,
CD8A, CD99, CDC42EP3, CDH13, CDK2AP1, CDK5RAP3, CDKN1A, CEACAM6, CES2, CHAC1, CHRDL1, CIAO3, CLEC7A, CNIH4, COL4A5, COL4A6, COL9A2, COX5A, CPA3, CRISP3, CTNND1, CWH43, CXCL10, CXCL11, CXCL9,
CYP17A1, CYP4B1, DEGS1, DES, DHDDS, DNAJA3, DNASE1L1, DPP4, DUSP2, EFHC2, EGFL6, EGR1, EGR2, EML1, EMX2, EPB41L3, EXT1, FAS, FBXL12, FILIP1L, FNBP1, FOSL1, FRMD4B, FYB1, GABRE,
GADD45A, GEM, GGA1, GIMAP6, GNAS, GPR171, GPR87, GSDME, GSPT2, GUCY1A1, GULP1, HACD1, HES1, HOXB13, HOXB2, HOXD1, HS3ST2, HSPG2, HTRA1, IARS2, ICOS, IDO1, IDS, IGF1, IL13RA2,
IPO13, IRF4, JAG1, JUP, KCNS3, KDM6B, KLF4, KLK2, KLK3, KLK5, KRT5, KRT6A, LAMB3, LAMP3, LARP6, LDB3, LDLRAD4, LGALS2, LGR5, LPAR6, MAF, MAGEA3, MAL, MAN2A1, MAN2C1,
MAP3K11, MAP7D1, MAPK6, MEST, MFAP5, MGRN1, MICAL2, MLLT3, MORC4, MOXD1, MPO, MRPL15, MSLN, MSMB, MTX2, NCF2, NELL1, NOTCH1, NVL, NXN, OGN, OLFM4, OXA1L, PAGE4, PCNA,
PCP4, PDE4DIP, PDZRN3, PELO, PGGHG, PHLDA2, PLA2G7, PLCL1, PLEKHO1, PLN, PLPP1, PLXNA1, POLR1D, POMZP3, PSEN1, PTGER2, RAB11FIP2, RAB38, RAD23B, RAMP1, RAP2C, RBCK1, RBFOX2, RCBTB2, REC8,
RGS10, RGS3, RGS5, RHOBTB1, RIPOR2, RNASE1, RPP38, RRS1, SCGB1A1, SCO2, SEMA3C, SFN, SFTPA2, SFTPB, SFTPD, SGK1, SH3BP4, SH3TC1, SHB, SIRPA, SLC12A7, SLC34A2, SLC6A15, SMAD7, SMTN,
SNAI2, SOX11, SPR, SPTSSA, SQLE, ST18, STAB1, SVIL, SYNJ2, TAX1BP3, TENT4A, TFPI2, TIGAR, TIMM9, TIMP1, TMPRSS2, TNFRSF17, TNFSF4, TNS1, TPPP3, TPSAB1, TPSB2, TPT1, TRAT1, TRIAP1,
TRIB3, TSPAN8, TSPAN9, TSPYL5, UQCRFS1, WDR26, WDR45, WDR7, WLS, WT1, YBX3, ZDHHC11, ZFP36, ZNF512B, ZNF692, ZNF804A

Set: SF-11003-A1
